# Entecavir (monohydrate)_HS-578T

Organism: Homo sapiens
Source: Harmonizome dataset Tahoe Therapeutics Tahoe 100M Perturbation Atlas
Set type: drug perturbation
Association: gene-drug perturbation associations by differential expression of gene following drug perturbation
Measurement: gene expression by RNA-seq

Entecavir (monohydrate) perturbation in HS-578T cell line (Tahoe Therapeutics)

Increased expression (100):
- FN1 (fibronectin 1)
- NDRG1 (N-myc downstream regulated 1)
- COL6A3 (collagen type VI alpha 3 chain)
- TRIO (trio Rho guanine nucleotide exchange factor)
- ATP13A3 (ATPase 13A3)
- UBR5 (ubiquitin protein ligase E3 component n-recognin 5)
- TIMP3 (TIMP metallopeptidase inhibitor 3)
- ELL2 (elongation factor for RNA polymerase II 2)
- SPOCK1 (SPARC (osteonectin), cwcv and kazal like domains proteoglycan 1)
- CADM1 (cell adhesion molecule 1)
- PDE10A (phosphodiesterase 10A)
- LOXL2 (lysyl oxidase like 2)
- SERPINE1 (serpin family E member 1)
- MYH9 (myosin heavy chain 9)
- FNDC3B (fibronectin type III domain containing 3B)
- ERRFI1 (ERBB receptor feedback inhibitor 1)
- ZNF292 (zinc finger protein 292)
- KCNMA1 (potassium calcium-activated channel subfamily M alpha 1)
- RICTOR (RPTOR independent companion of MTOR complex 2)
- ARRDC3 (arrestin domain containing 3)
- PTK2 (protein tyrosine kinase 2)
- ASPH (aspartate beta-hydroxylase)
- SPAG9 (sperm associated antigen 9)
- RUNX1 (RUNX family transcription factor 1)
- HSPA5 (heat shock protein family A (Hsp70) member 5)
- PRELID2 (PRELI domain containing 2)
- DLG1 (discs large MAGUK scaffold protein 1)
- ITGB1 (integrin subunit beta 1)
- ERO1A (endoplasmic reticulum oxidoreductase 1 alpha)
- BHLHE40 (basic helix-loop-helix family member e40)
- ANKRD11 (ankyrin repeat domain 11)
- TRAM2 (translocation associated membrane protein 2)
- TNFRSF10B (TNF receptor superfamily member 10b)
- KLF7 (KLF transcription factor 7)
- FMNL2 (formin like 2)
- CAMTA1 (calmodulin binding transcription activator 1)
- BNIP3L (BCL2 interacting protein 3 like)
- PLOD2 (procollagen-lysine,2-oxoglutarate 5-dioxygenase 2)
- YWHAZ (tyrosine 3-monooxygenase/tryptophan 5-monooxygenase activation protein zeta)
- USP3 (ubiquitin specific peptidase 3)
- P4HA1 (prolyl 4-hydroxylase subunit alpha 1)
- UBA6 (ubiquitin like modifier activating enzyme 6)
- YWHAQ (tyrosine 3-monooxygenase/tryptophan 5-monooxygenase activation protein theta)
- NAMPT (nicotinamide phosphoribosyltransferase)
- RERE (arginine-glutamic acid dipeptide repeats)
- HIVEP2 (HIVEP zinc finger 2)
- TMEM165 (transmembrane protein 165)
- JARID2 (jumonji and AT-rich interaction domain containing 2)
- GBE1 (1,4-alpha-glucan branching enzyme 1)
- ITGA5 (integrin subunit alpha 5)
- SOD2 (superoxide dismutase 2)
- KDM7A (lysine demethylase 7A)
- CD109 (CD109 molecule)
- ZFAND3 (zinc finger AN1-type containing 3)
- AKT3 (AKT serine/threonine kinase 3)
- LDHA (lactate dehydrogenase A)
- NAV2 (neuron navigator 2)
- ANXA5 (annexin A5)
- CTNNA1 (catenin alpha 1)
- ESYT2 (extended synaptotagmin 2)
- SETD5 (SET domain containing 5)
- UGCG (UDP-glucose ceramide glucosyltransferase)
- NPEPPS (aminopeptidase puromycin sensitive)
- ADAM17 (ADAM metallopeptidase domain 17)
- FAM13A (family with sequence similarity 13 member A)
- QKI (QKI, KH domain containing RNA binding)
- LOX (lysyl oxidase)
- KMT2C (lysine methyltransferase 2C)
- PTPN12 (protein tyrosine phosphatase non-receptor type 12)
- LTBP1 (latent transforming growth factor beta binding protein 1)
- COL5A1 (collagen type V alpha 1 chain)
- KDM3A (lysine demethylase 3A)
- PICALM (phosphatidylinositol binding clathrin assembly protein)
- CLIC4 (CLIC family member 4)
- SMYD3 (SET and MYND domain containing 3)
- SLC5A3 (solute carrier family 5 member 3)
- OGA (O-GlcNAcase)
- ANXA2 (annexin A2)
- GRB10 (growth factor receptor bound protein 10)
- HOOK2 (hook microtubule tethering protein 2)
- SDC2 (syndecan 2)
- MED13L (mediator complex subunit 13L)
- COL1A2 (collagen type I alpha 2 chain)
- HELZ (helicase with zinc finger)
- MTSS1 (MTSS I-BAR domain containing 1)
- RLF (RLF zinc finger)
- COL7A1 (collagen type VII alpha 1 chain)
- SMAD3 (SMAD family member 3)
- RASA2 (RAS p21 protein activator 2)
- AHNAK (AHNAK nucleoprotein)
- ZEB1 (zinc finger E-box binding homeobox 1)
- HIP1 (huntingtin interacting protein 1)
- MRTFA (myocardin related transcription factor A)
- MAP4K4 (mitogen-activated protein kinase kinase kinase kinase 4)
- CDC73 (cell division cycle 73)
- TFG (trafficking from ER to golgi regulator)
- BBX (BBX high mobility group box domain containing)
- PDE8A (phosphodiesterase 8A)
- TENT5A (terminal nucleotidyltransferase 5A)
- PPP2R2A (protein phosphatase 2 regulatory subunit Balpha)

Decreased expression (100):
VIM, MT2A, TMSB10, GAPDH, FTL, RPS8, RPS6, NKAIN3, RPL35A, RPS19, LGALS1, HLA-B, ALCAM, ACTG1, CD44, S100A9, EGR1, PTMA, RPLP2, IFITM3, PALLD, GOLGB1, RPL8, IL6, RPL37A,
RPS14, SQSTM1, RPL36, GLIS3, RPLP1, RPL5, EEF2, RPS13, RPL12, PSMA7, RPL28, SEMA5A, SERPINE2, RPL31, IFI6, EIF1, RPL7, RPS11, RACK1, HMGA2, RPL19, RPL37, EEF1D, ZBTB20, RPS3,
ENO1, RPL17-C18orf32, RPS25, B2M, RPL30, PHLDA1, PABPC1, RPS29, HSP90AA1, RPS27A, PAPPA, RPL13A, RPL18, S100A6, RPS15, RPL11, RPS5, RPS27, DPYD, RPL35, ZBTB38, ISG15, EIF4G1, RPL32, UBA52,
MYDGF, INTS6, CALM1, RPS23, CST3, RPL38, ARFGAP3, YBX1, UQCRB, RPS16, CALR, SLC39A14, MARCKS, TIMP1, HLA-A, DGKI, SH3BGRL3, FOXP1, RPL23, PFN1, SLC7A2, NABP1, RPS10, MYADM, TBCA
